Ethylene Glycol-3525 mg/kg in Water-Rat-Bone marrow-1d
Rattus norvegicus, Enrichr library DrugMatrix

Set type: genes differentially expressed in rat or human cells and tissues after a compound
Resource: https://ntp.niehs.nih.gov/drugmatrix/

Up-regulated or higher (292):
Popdc2, Kti12, Hgs, Rin2, Eif3g, Grik5, Grpr, Sert1, LOC366772, Alpk3, Kcna2, P2rx2, Mgst1, Zranb3, S100b, Isg20l1, Maml3, Tfdp1, Trpv2, Eif4g2, Grn, Clybl, Cabp7, Rnf114, Ppp1ca,
Slco4a1, Psme1, Lgals3, Ccdc174, Gldc, Iah1, Il2rb, Khk, Cotl1, Abtb2, Gsta2, Stx1b, Nfkb1, Abhd14b, Gadd45a, Rai14, Nkg7, Pycard, Git2, Gda, Arhgap8, Rrp7a, Slc14a1, Lrg1, Mbd3,
Pitpnm1, Lrba, Serpini2, Dapk1, Hopx, Apoa2, Slc7a7, Chrna1, Alox5ap, Ptprn2, Efnb3, Adra2b, Echdc2, Rps6kl1, Stmp1, Gdf15, Sap30bp, Cd320, Deaf1, Ccr5, Fam111a, Ghdc, Atp1a3, Spon2, Lamtor1,
Cyb561a3, Rapsn, Gorasp1, Gpha2, Micu2, Inhbe, Musk, Pts, Prpsap2, Laptm5, Slk, Arpc1a, Gfra3, Ppp4r3a, Msrb1, Vim, Papss1, Serp1, Padi3, Map2k5, Lyz2, Or7a38e, Slc14a2, P2rx7, Pip5k1c,
Iqgap3, Atp7b, Lsp1, Lcp1, Pld2, Smad5, Slc7a6os, Adora1, Thpol1, Foxa3, Adra1d, Ibsp, Adra1b, Tnfsf12, Olr1, Plac8, Kcnj5, Med1, Zfp787, Dpf1, Prf1, Trnt1, Nptxr, Mecp2, Grm7,
Ltb4r, Capn9, Nipsnap1, Pik3cd, Acox2, Cish, Smco4, Vapb, Slc25a33, Prelid1, Hal, Ebf1, Gsr, Neu2, Mgat3, Mmgt2, Lage3, Isca2, Tnf, Pfkl, Apoa1, Dhrs1, Pecr, Kmt5c, Fcnb,
Ptp4a3, Dao, Vps51, Coa5, Sema6b, Numa1, Sf3a3, Pilrb2l2, Pkd2, Pnck, Pth2r, Capg, Faap24, Il16, Mrps5, Mgat1, Glod5, Pglyrp1, Tp53, Atp6v1c1, Il10ra, Mag, Smcp, Scn4a, Asxl1,
Prph, Banf1, Oas1k, Nr0b1, Id3, Adora3, Serpina3m, Slc6a11, Copb2, Hpn, Slpi, Tat, Rpl35a, Slc6a8, Otud3, Cxhxorf38, Psmd4, Araf, Fth1, Setd1a, Polr2i, Exoc3l4, Kmt2b, Haao, RT1-DMb,
Ypel3, Bloc1s2, Plekhf1, Jkamp, ARD1, Gphn, Tacr1, Muc17, Sars1, Mob1a, Acta2, Hmga2, Fkbp1a, Gss, Pgap6, Polr1h, Akap4, Wwox, Map4k3, Baat, Or1e35b, Pcsk7, Dusp2, Nlgn2, Jun,
Dusp14, Rgs2, Psmb10, Ndufb8, Leng9, Ptpn7, Stat1, Cox14, Akap6, Vamp2, Tmem86a, Cyp1a1, Abt1, Vipr1, Ctsh, Ptpn18, Bach1, Foxm1, Rabl6, Dennd4b, Sdf2l1, Avpr2, Pklr, Irf7, Aanat,
Syk, Slc6a18, Orm1, Alox15, Mcpt1, Spcs3, Kiaa0930, Tpsb2, Arid2, Tuba1b, Psmb9, Ncoa3, Pnrc2, Numb, Dohh, Capn15, Tmem158, Col9a2, Rdh5, Rgr, Cyp2c22, Ppm1f, Katnbl1, Jchain, Coxfa4l3,
Mov10, Hrk, Pola2, Rhoc, Mmp2, Asic3, Emc6, Ezr, Btf3, Adam10, Timcc, Ccng1, Irf9, Gatad2b, Nrbp1, Ceacam9, Limd2

Down-regulated or lower (308):
Sparc, Sod1, Dnase1l3, Lgals3bp, Fhl1, Wbp2, Atp5f1c, Rps10, Pabir1, Hnrnpk, Ppp1r9b, Ssr2, Pcbp1, Ptprj, Mknk1, Taldo1, Cdh1, H2ax, Csrp1, Bpgm, Hmgn1, Srsf5, Ptpn11, Rbm22, Sfpq,
Fbl, Npm1, Ndufb10, Tmem14c, Nap1l1, Anp32e, Cenpt, Cops6, Nfe2, Sf3b2, Morc3, Ankmy2, Rab8b, Galnt2, Dennd5a, Ldha, Canx, Hmgb2, Cdca8, Ifrd2, Prc1, Ube2g2, Rbm17, Hnrnpa1, Gusb,
Atp5mc3, Eif5, Rps19, Pnp, Gmfg, Prg2, Dhrs11, Pum2, Rpl23, Kgd4, Rps6, Ywhah, Mogs, Tpt1, Arhgdib, Bnip3l, Vdac3, Rpl6, Kifc1, H1f0, Psma5, Mpp1, Ube2b, Supt16h, RGD1561181,
Trir, Marchf6, Fbxo7, Bri3, Akt2, Psme4, Nedd4, Fam117a, Itm2c, Urod, Slc25a52, Mmp14, Rnps1, Cr1l, Cox5a, Csde1, Rfc1, Eef2, Psmd2, Churc1, Mpst, Lig1, Nup210, Rfc3, Stt3b,
Kntc1, Tpm4, Rb1, Rack1, Minpp1, Fcna, Zfp36l2, Hp, Lcn2, Uqcrh, Cnot8, Selenof, Sec11a, Notch2, Ctbp1, Dek, Arf5, Atp6ap2, Gata1, Ypel4, Mybl2, Tcp1, Slc30a9, Stmn1, Emc10,
Fermt3, Rps20, Atp5f1d, Vdac2, Tmem147, Kel, Kdelr1, Ahcy, Diaph1, Abcb6, Pck2, Rnf10, Ctla2a, Rab11a, Myh9, Rpl10, Pgp, Rsad2, Alad, Usp7, Ankrd13c, Rpl39, Hspa8, Clu, Eif3h,
Slc66a2, Zfand6, Haus7, Ccna2, Prps1, Flna, Haus4, Ubqln4, Dstn, Hspa5, Fgl2, Ptpa, Bcas2, Zbtb7a, Lyl1, Rps8, Apeh, Fancd2, Hnrnpm, Furin, Tsc22d4, Sdf4, Ap2m1, Septin5, Rps11,
Hectd1, Pacc1, C1qc, Abtb1, Cnot10, Emb, Rps15, Gp5, Cited4, Cpeb4, Rbm10, C1qa, Cd37, Dnd1, Cdk1, Cyp1b1, Rps3a, Srgn, Hprt1, Tardbp, Rbbp7, Txn1, Cd74, Memo1, LOC120102456,
Ndufa5, Ybx3, Dut, Ncapd2, Pan3, Sdcbp, Larp4b, Macroh2a1, Uba2, Npy, Rnf139, Son, Uckl1, Hk1, Igfbp5, Alas2, Cd63, Cxcl12, Selenop, Ca2, Rpsa, Guk1, Armc10, Txnip, Dus1l,
Cavin2, Dlgap5, Derl1, Rec114, F5, Use1, Psme3, Mki67, Gypc, Dnajc9, Smpd1, Ldhal1, Atp5f1a, Med25, C1qbp, Sptbn1, Dot1l, Ttyh3, Xpo7, Vwf, Racgap1, Xpo1, Chst10, Ndel1, Tagln2,
Slc16a1, Tmed2, Cfl1, Cbln2, Snrpel1, Cdkn2c, Os9, Anapc5, Fam174a, Ndufa3, Tmed9, Rpl32, Tubb5, LOC685548, Hspe1, Psmc2, Cnppd1, Rpl12, Fech, Mrps12, Atp5mc2, Arl6ip5, Ilk, Cnot9, Prdx2,
Fn3k, Mrps35, Ube2r2, Pon2, Tprg1l, Clk3, Skap2, Gclc, Ccl6, Slc40a1, Sltm, Rpl10a, RGD1564906, Trim28, Abcb10, Pgk1, C17h6orf62-ps1, Vps25, S100a9, Pttg1ip, Top1, Hmox1, Snx3, Timm13, Kcnn4,
Tln1, Tubb4b, Rexo2, Pdlim1, Hrg, Stk10, Wdr1, Hp1bp3
